Organism: Homo sapiens
Source: Enrichr library LINCS L1000 Chem Pert
Set type: genes differentially expressed after treatment with a drug or compound
Resource: https://clue.io/

Up-regulated or higher (16):
ABL1, AMIGO2, ATF3, CCN1, DKK1, DST, FOSL1, IER3, JUN, MYC, RND3, SLC5A3, TFAP2B, TUFT1, TXNRD1, ZFP36L2

Down-regulated or lower (9):
- ADIRF (adipogenesis regulatory factor)
- ARMCX2 (armadillo repeat containing X-linked 2)
- CA12 (carbonic anhydrase 12)
- CXCL5 (C-X-C motif chemokine ligand 5)
- GALNT1 (polypeptide N-acetylgalactosaminyltransferase 1)
- GRIA2 (glutamate ionotropic receptor AMPA type subunit 2)
- IL1RN (interleukin 1 receptor antagonist)
- SNAP25 (synaptosome associated protein 25)
- TACC1 (transforming acidic coiled-coil containing protein 1)

Set: LJP006 BT20 3H-QL-XII-47-0.12
